Organism: Homo sapiens
Source: Enrichr library LINCS L1000 Chem Pert
Set type: genes differentially expressed after treatment with a drug or compound
Resource: https://clue.io/

Up-regulated or higher (71):
TLR4, POLR3F, APOA1, CRTC3, CREB1, TESK1, MRPL24, GTF2E2, CACNA1I, KIR3DL1, DCAF10, DNASE2, HNF4A, RFX1, NPHS2, BLVRA, HEMK1, C5, CROCC, C1QB, CRYGB, PTPRF, ASRGL1, ASIC2, FOXG1,
DUT, CCZ1, ATF7IP, ERLIN1, NPAS1, CHRNG, PPIL2, CASP10, IL6ST, MEST, EHD2, MVB12B, HLTF, ESYT1, HNRNPH2, NPHS1, ETAA1, ERCC5, ABCC8, ACTN2, RPL31, BIRC3, CRYGC, ATOX1, SNCA,
ADH5, XPO7, CTBP2, ACSL3, CDHR1, ADCY2, WASHC4, ZNF132, CRYGA, BAX, PLXDC1, ALDH3A1, G6PC2, COMMD4, BBS7, NUDT7, OR10J1, KIAA0753, ARHGAP25, AKR1C1, DPF2

Down-regulated or lower (62):
AAGAB ALAD ALDH1A3 ANK1 ANXA11 APRT ARHGDIB ASPN ATF4 ATP6V0E1 BAD BEX4 BNIP3 CA14 CACNB2 CASP1 CLTB CNTLN CTTN CUL4A CUL4B CYP2C9 DNMT1 DRAM1 EHBP1
EID1 ELL2 FTSJ1 GAPDH GATA1 GHRHR GPR137 HBB HTATSF1 ISG20L2 JADE2 KCNMA1 KNG1 LDOC1 LILRB3 LSM14A MAMLD1 MARS1 NOS2 NPM1 NPRL3 NR4A3 NRG1 NUDT21 PHC1
PPP2R5B PPP2R5C PRKCI PRPF18 SFI1 SFRP1 SIRT3 TAF4 TCEA2 WWC2 ZNF329 ZNF821

Gene list: CPC006 NCIH2073 6H-a112550.cdx-11.1
